MGS1017 Murine C2C12 myotube 24h diff v 0h diff GSE11415
Mus musculus, Enrichr library SysMyo Muscle Gene Sets

Study: GSE11415
Set type: genes differentially expressed in disease samples or models against controls
Resource: http://sys-myo.rhcloud.com/

Up-regulated or higher (73):
1700018B08Rik, 1700094J05Rik, 2410017I17Rik, 4921539H07Rik, 4930557J02Rik, 4933417G07Rik, 9430021M05Rik, Actl9, Adora1, Anks4b, Atp8b3, C1s1, Casz1, Ccdc70, Cdh16, Cimip5, Cntnap1, Coxfa4l2, Crybg2, Cyp21a1, Defb45, Dlx1, Doc2g, Entrep2, Esam,
Evi2, Fam169b, Fcer1g, Fermt3, Fgf10, Fndc8, Fut7, Gm20484, Gm22620, Gm27230, Gm4850, H1f4, H1f7, Hcst, Hpn, Kcnq1, Klrg2, Kpna7, Krt24, Lrrn2, Magix, Majin, Myh7, Myoz3, Nav3,
Nkx6-1, Ntmt1, Odad4, Pbx4, Pde2a, Pdzk1ip1, Phgdh, Reg1, Rom1, Shpk, Slc6a7, Srd5a2, Srrm3os, Stmn3, Sympk, Taf1a, Tbc1d9, Tescl, Tesmin, Thrsp, Tjp3, Trim17, Zfy2
